Organism: Homo sapiens
Source: CM4AI KOLF21J CRISPRi Gene Perturbation Atlas, Harmonizome

Up-regulated genes (236):
A1CF, A3GALT2, ABCD4, ACER1, ACSL5, AEBP2, AGO2, AKAP11, AKR7A3, AMOTL2, AP1S2, APOA1, APOB, APPBP2, ARHGAP12, ARHGAP40, ATAD3B, ATP13A4, BARX2, BGN, BOK, BPI, C15orf62, C1orf162, C1orf53,
C2CD2L, C2CD4B, C9orf50, CACNA1S, CACNG3, CARD19, CBY2, CCDC28B, CCDC9B, CCNG1, CD28, CD74, CDC42, CDH19, CFDP1, CHRDL2, CHRFAM7A, CHRNA10, CIMAP2, CIMIP2B, CKM, CLEC3A, CLEC9A, CLIC3, CLPSL1,
CRH, CTPS2, CTXND1, CYP2C19, CYP3A4, CYTH4, DDX43, DDX53, DGCR6, DLGAP5, DOCK2, DPRX, DSG4, DUSP23, ECM1, EDF1, EDN1, EI24, EIF4E1B, ELAPOR2, ELMOD1, EMP1, ENTHD1, FABP1, FAM161A,
FCER2, FPR1, FXYD3, GALNT15, GJB5, GLYATL1B, GNA15, GOLGA6B, GOLGA6C, GORASP1, GPD1, GPX5, GRAPL, H2BW1, HAO2, HARBI1, HCK, HLA-DOB, HMGB4, HNMT, HSD11B1, HSPA6, HSPB9, IGDCC4, IGFL2,
IL10, IL12RB1, IMPA1, IMPG1, ITGAM, KASH5, KCNN4, KCTD9, KEAP1, KHDC3L, KLF2, KLHL4, KLK4, KLRF1, KPNA7, LANCL3, LGR5, LHX5, LITAFD, LMTK3, LRRC74A, LURAP1L, LY6G5C, MAGI2, MAL,
MANSC4, MAP3K6, MARCHF3, MCHR2, MED13L, MEIKIN, MIB1, MYO1A, NAPSA, NDRG1, NHLRC1, NME5, NMUR2, NRN1, NXPE1, ODF1, OR14A16, OR52N1, OR9Q1, OSTN, OTP, PARP10, PARVG, PCDHA6, PCDHGA2,
PCDHGC5, PDCD1LG2, PDZRN4, PIM2, PKIB, PLGLB1, POU4F3, PPT1, PRB4, PRDM1, PRPH, PRSS36, PTDSS2, RAPSN, RASA4, REN, RFPL2, RGS8, RLN3, ROPN1B, RSAD2, S100G, SBSN, SCARF1, SCIMP,
SCN2B, SDC3, SELP, SERPIND1, SGPP2, SHC4, SLC17A3, SLC22A7, SLC28A3, SLC2A11, SLC39A4, SLC66A3, SLC7A4, SLC9A3, SMLR1, SPATA31C2, SPDEF, SPMIP3, STMN4, SUN3, SVEP1, TBC1D10B, TBC1D10C, TBC1D28, TBR1,
TCIRG1, TFPI, THTPA, TKTL1, TLE6, TMEM151A, TMEM95, TMPRSS11A, TNFRSF10A, TNFSF15, TPPP, TPSB2, TPTE, TRIM54, TSPAN1, TSPAN17, TSPAN32, TSPAN4, TSSK4, TTLL7, UBA7, UBR1, URAD, URGCP, VCX,
VSIG8, WNK4, ZNF184, ZNF285, ZNF382, ZNF556, ZNF559, ZNF658, ZNF726, ZNF80, ZNF81

Silenced gene: TNNC2
